Organism: Rattus norvegicus
Source: Enrichr library TG GATES 2020
Set type: genes differentially expressed in rat or human cells and tissues after a compound
Resource: https://toxico.nibiohn.go.jp/english/

Genes (158):
Banp, Chic1, Osbpl3, Ero1a, Ccnd1, Pea15, Bmp5, Ikbip, Spry1, Abcg2, Anxa1, Cdk14, Lrrc4c, Hmgcs1, Cibar1, Prkcb, Plin2, Fgf21, Miox, Gpt, Cyp17a1, Hsd17b7, RT1-Da, Pde4b, Creld2,
Stard13, Sorl1, Pla2g2a, Cd74, Plxnb1, Gulo, Cyp3a9, Cdkn1a, Hspa4l, Akap12, Inmt, Jag1, Atp8b4, Mmd2, Acvrl1, Icam1, Atp2b2, Reep6, Cyp3a18, Msmo1, Ednrb, Alas1, Msi2, Adam6, Epha4,
Acsl5, Napsa, Slc13a4, Slc5a1, Stambpl1, Palm2akap2, Hmcn1, Pspc1, Pld4, Bmpr2, Rnf6, Alas2, Spns2, Orm1, Ier3, Abi3bp, Ankrd11, Akr7a3, Plk2, Ddx27, Cd163, Slc16a6, Cd4, Slc25a25, Pdgfrb,
Chmp1b, Irf1, Cpb1, Tmtc1, Bcl2l11, Flii, Itga6, Dixdc1, Tnfaip3, Ugt2b1, Myof, Aldh1b1, Tmem240, Rbp7, Prtg, Mef2c, Cryl1, Col1a1, Col6a1, Dnaja4, Pla2g12a, Ackr3, Zeb2, Cited4, Herpud1,
Rnd3, MCHM2, Jade1, G6pc2, GM13377, Cyp3a23-3a1, Crip1, Tnfaip2, Gadd45g, Clic2, Slc22a6, Mt2, Pou6f1, Mbp, Dhrs11, Crem, Fbln5, Fgl2, Elk3, Rmdn2, Ube2o, Oprk1, Adamts9, Zswim6, S100a9,
Id2, Fxyd6, Ggct, Cd14, Slc8a1, Smpd3, Col14a1, Emp1, Tbc1d9, Ccdc80, Tsc22d1, Ptgis, Cacna1f, Sqle, Cep170, Plxnc1, Hyls1, Slc30a10, Tle3, Wsb1, Slco1a4, Rtn4, Rerg, Isyna1, Klf3,
Anapc2, Ip6k2, RT1-Db1, Hes1, Ephx1, Clec4a1, Ucp2, Col1a2

Gene set: 14d DNZ
